Krasg12D Mutation Apc Deficient GSE124661 1
Mus musculus, Enrichr library RNAseq Automatic GEO Signatures Mouse

Study: GSE124661
Set type: genes differentially expressed between conditions of a GEO RNA-seq study

Up-regulated or higher (250):
Chst4, Spsb4, Ndrg1, Ephx2, Gjb3, Ugt1a1, Plscr1, Ap2m1-ps, Sord, Amn, Guca2a, Hsd3b3, Tmem37, Siral2, Mfsd6l, Cdr2, Atf5, Egln3, Wnt6, Nkiras2, Adh1, Sgk1, Cidec, Slc17a4, Gm7887,
BC025446, G6pc1, B4galnt1, Anxa11, Acaa1b, 1810055G02Rik, Acot12, Herpud1, Acaa2, Alppl2, Tm4sf4, Slc39a5, Bcas1, Ccl2, Tm4sf5, Tubal3, Trib3, Pgm1, Dgat2, Gsta4, Ddah1, Slc5a4b, 1700025G04Rik, Leng9, Rdh7,
Agpat3, Glud1, Trim38, Ptgr1, Cdkn2b, Mogat2, Cmbl, Ms4a10, Ccl25, Rab17, Cilk1, Clec4e, Cfap210, F10, Maob, Dnah2, Tmem150b, Tymp, Adh7, Arg2, Fut8, Dusp5, Bcl2l15, Slc10a2, Actc1,
Slc16a5, P2ry2, Il10rb, Ferry3, Slc51a, Bnip3, Akr1c19, Ppp2r5b, Rdh11, Aldh9a1, Galntl6, Prxl2a, Tmem82, Clec2h, Mfap5, Cyp2j6, Bfsp1, Sack1e, Rab30, Clec4d, Gdpd2, Anxa13, Tspan8, Pyy, Ighv1-74,
Akr1c13, Adap1, Paqr8, Ankrd40cl, Slc7a11, Cyp2s1, Nr0b2, Chac1, Gm20458, Aadac, Slc7a9, Rundc3b, CH25-588N10.2, Lrrc75a, Pou2af2, Trim63, Plin3, N4bp2l1, Slc35f2, Aqp3, Depdc7, Gprc5a, Bst1, Slc47a1, Vwa1,
Vstm2l, S100a9, Creb3l3, Pbld2, Gphr, Slc52a2, Gm6206, Rflnb, Errfi1, Gm13772, Rnd1, Anxa4, Hp, Nr1h4, Mnmip1, Acot4, Tnfrsf8, Tesk2, Osr2, Nrn1, Paqr4, Arsg, Pdlim2, Slc6a9, Pla2g12b,
Ighv8-12, Tcim, Pde9a, Cth, Flrt3, Lap3, Aldh1a7, Ripk3, Slc7a7, Flacc1, Selenop, Ppm1j, Tsc22d3, Tmem86a, Stambpl1, Sack1f, Abhd6, Dpep1, C87977, Gpt, Gsta5, Ocm, Anxa9, Gjb1, Ces2a,
Gm38392, Slc6a4, Scp2-ps2, Acox2, Svip, Slc5a11, Prkcz, Rorc, Cndp2, Cxcl11, Fpr2, Tmem117, Edn3, S100a8, Adh4, Angptl4, Pllp, Ms4a18, Cyp4f40, Slc23a1, Nr1i3, Adk, Ifi205, Gimd1, Gprc5b,
Slc27a6, Otc, Fbp1, Aldob, Tlcd2, Cyp27a1, Klf15, Dnase1, Sult1a1, Slc60a2c, Me2, Nags, Sult1d1, Septin5, Slc37a4, Ugt2a3, Nek6, Kif27, Slc60a2-ps2, Rab4a, Gramd2a, Ifi211, Acy1, Hpgd, Igkv3-4,
Gm1123, Pmp22, Acbd4, Gsta1, Plpp1, Tle1, Slc5a4a, Inpp5a, Ankrd22, Vstm5, Prkag3, Igkv3-2, Pwwp2b, Pccb, 2810459M11Rik, Pck1, Fbxl5, Gp1bb, Aldh1l2, Slc3a2, Nts, Tcf23, Gpt2, Eif4ebp3, Slc13a2

Down-regulated or lower (250):
A4gnt, Abhd15, AC152063.15, Adam8, Adgrf1, Adgrg5, Adgrl3, Adra2a, Akr1b10, Aldh1a2, Aldh3b2, Alpk1, Ankrd13d, Ap1s3, Apbb1ip, Apol10b, Apol7c, Apol9a, Arhgap25, Arl4c, Asb4, Atoh8, Atp6v0c-ps2, AW011738, B3galt5,
Bhlha15, Bhlhb9, Bmp4, C1rb, C2, Ca2, Cbs, Cbx3-ps1, Ccdc102a, Ccdc141, Ccdc3, Ccdc92, Ccl22, Cd1d1, Cd74, Cdk17, Ceacam2, Celsr1, Cfi, Ciita, Clcf1, Clu, Cmpk2, Cnn3, Col11a2,
Csrnp2, Ctse, Ctxn1, Cxxc5, Cyp26b1, Cyp3a41a, Ddx60, Defa-ps6, Defa27, Dhx58, Dll3, Dmp1, Dnaja4, Efna3, Efs, Eif4e3, Elmo1, Entrep3, Epb42, Eva1a, Evl, Fads1, Fam89a, Far1, Fbn2,
Fgfrl1, Fmnl3, Frzb, Fst, Fstl4, Gad2, Gbp8, Gdf11, Gfi1, Gfra3, Gm12250, Gm31663, Gm45062, Gm5475, Golga7b, Gpnmb, Grhl3, Gsdma, Gulo, H2-Aa, H2-Ab1, H2-DMb1, H2-Eb1, H2-Q6, H2-Q7,
Habp2, Hacd4, Havcr2, Herc6, Hes5, Hic1, Hsd11b1, Htr4, Htra1, I830077J02Rik, Iffo2, Ifi44, Ifi47, Ifit1, Ifit1bl1, Ifit2, Ifit3, Igf1, Igfbp5, Ighv3-1, Ighv3-5, Igkv4-53, Igtp, Il18bp, Il1rl1,
Il2rb, Kcp, Kctd14, Kif12, Kif19a, Kif26b, Klrh1, Krt15, Laptm5, Lca5, Lef1, Lgr5, Lrrc4, Lrrk2, Mal, Mamld1, Mapk4, Marcksl1, Mcpt1, Mdfi, Mex3a, Mmp10, Mmp3, Mmp9, Mptx2,
Mreg, Mrgpre, Msx1, Mx2, Naa30, Napepld, Nat8f2, Ncald, Ncmap, Neb, Nectin4, Neurog3, Nkd1, Nkx2-2, Nmnat2, Notch1, Notum, Nr2e3, Nrep, Nrg1, Nucb2, Oasl1, Onecut2, Pax4, Pcdh18,
Pcdhga12, Pdgfrl, Pgc, Phf11d, Pigz, Pik3r3, Pilrb1, Pip4k2a, Pla2g2d, Pla2g2f, Pla2g4c, Pmepa1, Prkcb, Prom1, Prox1, Ptpn7, Rab15, Rap1gap, Rassf5, Rcn1, Rgs12, Rnase1, Rnf149, Rtn4rl1, Runx1,
Scgb2b17, Scn2b, Sertm1, Spp1, Shisa7, Slc11a2, Slc1a2, Slc22a17, Slc37a2, Slc40a1, Snai2, Snn, Soat1, Sox4, Sp110, Spdef, Spo11, Stat4, Stra6l, Tcirg1, Tead2, Tgif2, Tifa, Tincr, Tlr1,
Tlr12, Tlr2, Tmem131l, Tmem132a, Tmem158, Tmprss15, Tnfrsf19, Tnfrsf23, Lcp1, Tpm3-rs7, Trp53i11, Trpa1, Tubb2b, Unc93b1, Usf2-ps1, Vangl2, Vash2, Vwa2, Wdr35, Wls, Wnt3, Wnt5a, Wwtr1, Zbed6, Zfhx3
